Organism: Homo sapiens
Source: Enrichr library LINCS L1000 Chem Pert Consensus Sigs
Set type: genes differentially expressed after treatment with a drug or compound
Resource: https://maayanlab.cloud/sigcom-lincs/#/Download

Up-regulated or higher (246):
ABCC4 ADAM9 ADO AEBP1 AHSP AKT3 ALDH3A1 ALG6 ALOX5 ANKS1A ANXA3 AP2B1 APOE ARHGAP5 ARHGEF40 ARNT2 ARPP19 ASNS ATP2A3 CCDC47 CCNB2 CCND1 CCP110 CD44 CEACAM5
CEACAM6 CENPU CEP170 CFD CKB CLC COL10A1 COL14A1 COMP CPA3 CPS1 CR2 CRISPLD2 CST6 CTBP2 CXCL12 CXCL13 CYTL1 DCT DEFA4 DEFA5 DEFA6 DNAJC12 DTL DUSP6
EFEMP1 EIF1AY ELANE ELOVL5 EMILIN1 EMP2 EPCAM EPHB2 ESRP1 ETF1 EXOSC7 FADS1 FASN FBLN1 FBXO11 FCN1 FGFR3 FKBP10 FKBP4 FOXA1 FXYD5 FZD1 GAL GALNT1 GDF11
GDF15 GGH GINS2 GNG11 GNG12 GNPTAB GPD1L GPM6A GREM1 GSE1 GSTM3 GTPBP4 GZMK HAT1 HBB HBD HDAC1 HEY1 HIRA HLA-DPA1 HLTF HMOX1 HNRNPH3 HOXB7 HSD11B2
HTATIP2 IGFBP5 IL6ST INHBB JCHAIN KCNS3 KRT19 KRT7 KRT8 LEF1 LIMCH1 LMNB1 LRP4 LTBP1 LXN LY6E MAD2L1 MAGEA12 MAGEA3 MAGEA6 MARCKSL1 MAVS MBOAT2 MBTPS1 MDK
MEIS2 MFAP4 MICALL2 MID1 MLF1 MME MN1 MOCOS MRPS2 MSLN MT1M MT1X MYT1L NAMPT NBL1 NEBL NEDD9 NETO2 NFATC4 NPTX2 NUDT4 OLFM4 P2RX5 PAEP PAN2
PARP2 PCLO PDE10A PDE4A PDGFRA PDZD8 PENK PFKFB3 PFKM PIGK PLAGL1 PLAT PLEKHA5 PLXNC1 PON2 POU2AF1 PPARG PPP1R2 PPP2R3C PPP3CA PRAME PRG2 PRKCA PRKD3 PRPS2
PSAP PTCH1 PTGES PUF60 QPCT RAD23B RCN1 RGCC RGS1 RHOBTB3 RNF144A ROCK2 RPA3 RPS4Y1 RRP15 S100A12 S100P SCNN1A SCRIB SEC14L1 SERPINF1 SLC19A2 SLC25A32 SLC30A1 SLC38A1
SLC39A4 SLC39A8 SLC7A5 SLCO1B3 SNCAIP SOCS2 SORD SPINK4 SPON1 SPRY2 SQLE SRD5A1 TACSTD2 TAF15 TASP1 TBC1D16 TBL1X TBL1XR1 TCN1 TGFBI TM9SF3 TMEM45A TMPRSS2 TNS3 TOP2A
TPSAB1 TPSB2 TRH TSC22D1 TSPAN4 TSPYL5 TVP23B UCHL1 USP7 UXS1 VDR VEGFA VLDLR WASF1 WASHC4 WT1 ZBTB10 ZFAND1 ZNF185 ZNF267 ZNHIT6

Down-regulated or lower (244):
SLPI, KCNMB1, SREK1IP1, IRF6, EFNB2, MSRA, ARMCX1, TNFSF10, MFAP5, OXTR, GABRP, LGALS4, CXADR, MCOLN1, SERPINB2, IFI6, UQCRC1, RCBTB2, BBOX1, DNAJB2, SERPINA5, SCGB2A2, TNNT2, TREM2, CDKN1A,
IL1RN, ESR1, OPHN1, PODXL, AP1S2, MED6, IFI44L, KLK11, HLA-B, IQGAP2, PIPOX, C3, CXCL2, DKK1, CRYAB, TFPI, GSTP1, OAS2, RBMS1, APBB1IP, PALMD, IKZF1, DHRS2, HOMER3, MAFB,
TANK, TMOD1, CTSV, FHL1, ALB, MAPRE2, CD40, LAMP3, ELL2, PAK1, PBX3, SCGB1D2, IL17RB, KCTD12, FST, CXCL3, MSRB1, NEU1, ENPP1, DAPK1, TNFRSF11B, APOC2, NFKBIA, ZNF124, SPIN1,
KLK5, PROM1, ADORA3, AKIRIN1, FLI1, HIP1, CASP10, RPL36, LTF, TRIM22, PGAM1, MRPS16, HLA-DQA1, MX1, TUBB2A, CFB, CEBPA, SPINK2, SMCO4, COG7, SNX7, KLF6, S100A2, CAB39, EFNA1,
HSPA8, CXCL8, RASSF4, IFIT3, TNNI2, PCSK1N, EIF3F, PLK2, TRIM36, PYCARD, SERPINA3, LITAF, CXCL5, RNASE6, FCGRT, LDB3, RGL1, HLA-A, TXNIP, BMP4, PKP1, FILIP1L, TM4SF1, CP, PTGS2,
POSTN, ADAMTS1, GATA6, ANXA5, PADI2, CCN2, PERP, FABP4, ISG15, MYLK, CHRDL1, GPX4, IPO13, IFIT1, SLC6A14, KRT14, SGCB, SPP1, RARRES1, SYNJ2, GPD1, IFRD2, PCYOX1, ERAP2, DEFB1,
HPGD, SLN, TDRD7, TLR4, SSBP2, ITIH2, CES1, KCTD5, KLF5, SCGB2A1, HDAC9, HEBP2, DKK2, RELB, ACTC1, RPL35A, SLC25A6, JAM2, PDLIM1, HRH1, RBP4, YIPF5, IFI44, GPC3, KRT17,
KRT16, MS4A4A, BLNK, VNN1, ITGB4, GSDME, CYB5R2, PEG3, IL6R, CHIC2, TNNC1, FBP1, RPS8, KRT5, RPL35, RFTN1, VRK3, PDE4DIP, ASRGL1, SAMHD1, FMO2, AQP1, OXA1L, ATP2B4, IGFBP6,
TF, TPM2, MAGT1, SPATS2L, F2RL1, MSX1, AK4, TTN, ABLIM1, PFKL, CASQ2, PNKP, PLIN3, CES2, ACTA1, RBM34, ATF3, IGSF1, BMP2, PTN, BRD2, SELENOP, SLC17A5, TAF10, IFI27,
ACTG2, MMP1, ST8SIA4, BIN1, RAB27A, GIMAP4, LGMN, ADIPOQ, DOK5, NPEPL1, CTSS, RSAD2, MEF2C, NFATC3, ARMCX2, DEPP1, ERBB4, DHFR, CAMK1

Gene list: Lirimilast
